Set: BRD-K76401790_JNK-IN-5A_PC3_24_h_3.33_um
Species: Homo sapiens
Database: Harmonizome dataset LINCS L1000 CMAP Signatures of Differentially Expressed Genes for Small Molecules
Set type: small molecule perturbation
Association: gene-small molecule associations by differential expression of gene following small molecule perturbation
Measurement: gene expression by L1000 assay

Increased expression (72):
BGN CRIM1 SERPINE1 AURKA AMFR THBS1 DLK1 SLC39A8 CDA UAP1 FGFR3 DKK3 RPS6KA2 AQP3 PLLP KIF20A KIF14 SORBS3 EPB41L3 MT1E F3 HSPA8 SLC7A1 FSCN1 SWAP70
EPN2 FTSJ1 FBN2 MAGEA12 1060P11.3 KRT14 ZBTB16 MAGEA3 UBE2S C1QA LSS AXL PTX3 SMS CXCL3 DDAH1 REXO2 CHIC2 HOPX COL9A3 DUSP22 PIEZO1 MAGEA6 SERPINA5 MAL
PRDX4 DUSP1 TAGLN CCN2 C1QB KLHDC10 CCN1 CXCL2 PLS3 GADD45B SATB2 CXCL1 KRT15 PLK1 CTSZ EFEMP1 EPAS1 SYNCRIP CXCL8 OSBPL3 WNT5B CCND2

Decreased expression (86):
- ABCC6 (ATP binding cassette subfamily C member 6)
- ADH5 (alcohol dehydrogenase 5 (class III), chi polypeptide)
- ADIRF (adipogenesis regulatory factor)
- AHR (aryl hydrocarbon receptor)
- AKR1C1 (aldo-keto reductase family 1 member C1)
- AKR1C2 (aldo-keto reductase family 1 member C2)
- AKR1C3 (aldo-keto reductase family 1 member C3)
- AKR7A2 (aldo-keto reductase family 7 member A2)
- ALDH2 (aldehyde dehydrogenase 2 family member)
- AMACR (alpha-methylacyl-CoA racemase)
- ANK3 (ankyrin 3)
- BCHE (butyrylcholinesterase)
- BCL6 (BCL6 transcription repressor)
- CCNE2 (cyclin E2)
- CD200 (CD200 molecule)
- CD24 (CD24 molecule)
- CD58 (CD58 molecule)
- CDK1 (cyclin dependent kinase 1)
- CFB (complement factor B)
- CFI (complement factor I)
- COL3A1 (collagen type III alpha 1 chain)
- CREB1 (cAMP responsive element binding protein 1)
- CYB5A (cytochrome b5 type A)
- DNAJA3 (DnaJ heat shock protein family (Hsp40) member A3)
- DPP4 (dipeptidyl peptidase 4)
- DTL (denticleless E3 ubiquitin protein ligase adapter)
- DUSP6 (dual specificity phosphatase 6)
- ECHDC2 (enoyl-CoA hydratase domain containing 2)
- ETV1 (ETS variant transcription factor 1)
- FAM162A (family with sequence similarity 162 member A)
- FIS1 (fission, mitochondrial 1)
- FXYD3 (FXYD domain containing ion transport regulator 3)
- GALNT7 (polypeptide N-acetylgalactosaminyltransferase 7)
- GAS7 (growth arrest specific 7)
- GINS1 (GINS complex subunit 1)
- GUCY1A1 (guanylate cyclase 1 soluble subunit alpha 1)
- GUCY1B1 (guanylate cyclase 1 soluble subunit beta 1)
- H4C3 (H4 clustered histone 3)
- HERPUD1 (homocysteine inducible ER protein with ubiquitin like domain 1)
- HEXB (hexosaminidase subunit beta)
- HILPDA (hypoxia inducible lipid droplet associated)
- HMGA2 (high mobility group AT-hook 2)
- HPGD (15-hydroxyprostaglandin dehydrogenase)
- IGFBP2 (insulin like growth factor binding protein 2)
- IL1B (interleukin 1 beta)
- ITGA7 (integrin subunit alpha 7)
- KRCC1 (lysine rich coiled-coil 1)
- LGALS3BP (galectin 3 binding protein)
- LIG1 (DNA ligase 1)
- LOC100505650
- LRRC41 (leucine rich repeat containing 41)
- LUM (lumican)
- MCM6 (minichromosome maintenance complex component 6)
- MTMR11 (myotubularin related protein 11)
- MYLIP (myosin regulatory light chain interacting protein)
- N4BP2L1 (NEDD4 binding protein 2 like 1)
- NAMPT (nicotinamide phosphoribosyltransferase)
- NIT2 (nitrilase family member 2)
- NPY (neuropeptide Y)
- NREP (neuronal regeneration related protein)
- NRIP1 (nuclear receptor interacting protein 1)
- OLFML2A (olfactomedin like 2A)
- PCP4 (Purkinje cell protein 4)
- PENK (proenkephalin)
- PLCB1 (phospholipase C beta 1)
- PLEK (pleckstrin)
- PLEKHA5 (pleckstrin homology domain containing A5)
- PLIN2 (perilipin 2)
- PRKAR2B (protein kinase cAMP-dependent type II regulatory subunit beta)
- PSMB9 (proteasome 20S subunit beta 9)
- PYCARD (PYD and CARD domain containing)
- REEP1 (receptor accessory protein 1)
- RPS6KA5 (ribosomal protein S6 kinase A5)
- S100A8 (S100 calcium binding protein A8)
- SEL1L3 (SEL1L family member 3)
- SLC15A2 (solute carrier family 15 member 2)
- SNCA (synuclein alpha)
- SPAG4 (sperm associated antigen 4)
- STEAP1 (STEAP family member 1)
- SYT1 (synaptotagmin 1)
- TNFSF10 (TNF superfamily member 10)
- TOMM70 (translocase of outer mitochondrial membrane 70)
- TOP2A (DNA topoisomerase II alpha)
- TRAPPC3 (trafficking protein particle complex subunit 3)
- UBE2A (ubiquitin conjugating enzyme E2 A)
- UBE2C (ubiquitin conjugating enzyme E2 C)
